Organism: Mus musculus
Source: Enrichr library RummaGEO DrugPerturbations 2025
Set type: genes differentially expressed after treatment with a drug or compound
Resource: https://rummageo.com/

Up-regulated or higher (6):
- Cep41 (centrosomal protein 41)
- Rgs16 (regulator of G-protein signaling 16)
- Grem2 (gremlin 2, DAN family BMP antagonist)
- Inhba (inhibin beta-A)
- Lrrc28 (leucine rich repeat containing 28)
- Nrp2 (neuropilin 2)

Down-regulated or lower (5):
- Mmd2 (monocyte to macrophage differentiation-associated 2)
- Treh (trehalase (brush-border membrane glycoprotein))
- Hspb8 (heat shock protein family B (small) member 8)
- Misp3 (MISP family member 3)
- Ctsl (cathepsin L)

Gene set: GSE110673,GSE110674 4 V 3 GLUCAGON MOUSE
Study: GSE110673, GSE110674
